Organism: Homo sapiens
Source: Enrichr library SysMyo Muscle Gene Sets
Set type: genes differentially expressed in disease samples or models against controls
Resource: http://sys-myo.rhcloud.com/

Down-regulated or lower (82):
CPA3, RFLNB, TXNL1, MACIR, NDRG2, BRD1, DOCK4, HNRNPU, RP11-504A18.1, ZNF184, BCL3, BACH2, IPO7, GPT2, ATP13A3, CTC-444N24.8, IMMP1L, TEAD3, PLCB1, NUP153, THBD, HNRNPA3, ALDH5A1, PHF10, UAP1,
TMEM161B-DT, NAB2, CUL3, OTUD6B, ZNF121, BCOR, XPA, LONRF1, NAA30, UBR3, FCER1A, NABP1, SNHG19, MSRB3, PPM1A, DEK, RHOBTB1, CACNA2D3, ASB10, ZBTB18, MIMS1, SMNDC1, BHLHE40, DTNA, SLC16A14,
RP11-345P4.9, MICU3, MNT, ZNF423, KDSR, ST3GAL5, HSD11B1, DHRS7C, MSANTD2, ACP4, AMMECR1L, NAB1, KHDRBS3, ASB2, ATP2A1-AS1, GJA1, PCF11, ACKR3, KB-1460A1.5, SLC16A7, MAPK6, RARRES1, ZBTB41, KLHL23, NR3C2,
RP11-305E6.4, ZBTB34, PMEPA1, IL33, ZBTB2, RPL22, RBBP4

Gene list: MGS536 Human mixed muscles dermatomyositis with perifascicular atrophy v normal GSE39454
Study: GSE39454
